Set: PLSCR1
Organism: Homo sapiens
Source: Harmonizome dataset LINCS L1000 CMAP CRISPR Knockout Consensus Signatures
Set type: gene perturbation
Association: gene-gene associations by differential expression of gene A following perturbation of gene B
Measurement: gene expression by L1000 assay
phospholipid scramblase 1.  (NCBI Entrez Gene Database, 5359)
Link: https://ncbi.nlm.nih.gov/gene/5359

Increased expression (250):
CYP1B1, HSPA1A, CNPY3, TM4SF1, NVL, MELK, IGFBP5, COL11A1, SIX1, GAPDH, TIMP3, TUBB6, RDX, HOPX, MSMB, TMEM14B, STEAP1, SFTPA2, SFTPB, LBH, KYNU, GPER1, AMDHD2, BAG2, DPP4,
GSTO1, TESC, SORD, LUM, TACSTD2, DLEU1, HACD3, UCHL1, LRRC15, SCD, ARG2, NOTCH3, SCGB1A1, CDKN3, COCH, MNAT1, TXNDC9, SSR4, PPP1R3C, LYPD1, EAF2, MMP11, CIT, GOLT1B, AKR1C1,
CLGN, ABCC4, VBP1, RGS10, CADM1, AKR1C2, ORC4, VAMP8, TMEM126B, MRPS16, KLK2, S100A2, SLC14A1, UGCG, AMIGO2, PFDN4, SYNM, COMMD3, SMAD3, IGF2BP3, APOBEC3B, METTL5, UBL4A, AIM2, PTP4A3,
TMEM106B, PTGES, DMAC2L, SNRPG, PHLDA1, ASPM, MEA1, IRS1, SAR1B, GEMIN6, MXRA8, MALL, TRIB2, ASF1A, FBLN1, DKK4, SLC38A6, CNIH4, DCTN3, SFTPC, DNAJA3, NKX2-2, ADK, PAGE4, COQ8A,
TCF4, COX7B, ACP3, RRM2, PLPPR1, GLO1, KCNN2, SIGMAR1, CUTC, GULP1, CHN1, RXRA, ARHGEF3, SPR, ANGPTL2, GTF3A, PSRC1, RBX1, CD44, NEK7, TGFBI, PRRX1, ADGRG2, DNAJC12, NUP37,
CCNB2, MYBPC1, PERP, HSPB8, SKIC8, TAOK3, NQO1, CTSK, MCTS1, NUDT4, MRPL57, MT1M, PLK1, APOD, ADRA2A, EDNRA, INHBB, CIB1, NDUFB6, HLA-DRA, EMP2, PPP3CA, MAN2A1, OBSL1, IPO13,
CTSH, IFT25, FOXF1, ZCCHC24, GSTZ1, TFPI, VAMP5, RAP2A, FASTKD3, A2M, PSMA6, HEBP2, EVL, PLAAT1, SH3TC1, MEIS2, RPA3, CR2, WFS1, ASXL2, NR0B1, PCDH9, NELFE, ZBTB18, ABCC5,
TIMM9, FBXL4, FOXF2, PMEPA1, CD9, CEP15, TNNI2, SIRT3, LSM2, SLC15A2, KLF5, LPAR1, RWDD1, RHOC, CD1E, PMP2, MPG, APOM, GREM1, PSPH, ID1, PSMA2, SLC16A6, ADAT1, TSPO,
ME2, HHEX, RLN1, GPRC5A, HSPA6, VAMP7, KRT15, PAH, GPR17, SLC6A14, SOCS2, LDOC1, RNF128, SMIM8, ADGRF5, DUSP7, RADX, EVI2A, MCM10, GNMT, NME4, BARD1, MRE11, DPYSL3, SUSD5,
VEGFA, UCP2, PSMA5, HOMER2, GLRX2, CCDC92, KRT5, CRIP1, COMMD8, DIO2, GSAP, CCNF, RDH11, C1GALT1C1, ORC1, KCTD3, ABHD2, MAD2L1, LRRC17, PRIM1, PEX3, LAMP2, CEMIP, NDUFB1, WIF1

Decreased expression (248):
IFI27, IFITM1, SERPINA1, MUC2, CXCL1, CLCA1, IFITM3, ADAMTS1, ABLIM1, FAR2, LGR5, ALDH1A1, IFI6, RARRES1, SPINK4, CACNA2D2, PLSCR1, AOC1, TFF1, CEACAM5, KRT20, SERPINE2, GPA33, TCN1, LEFTY1,
IFITM2, CXCR4, BAMBI, DENND2D, CERS6, LGALS4, MBOAT7, CD14, IGFBP2, SORL1, FNDC3B, HERC6, HMGCS2, THBS1, TES, CHP1, FCGBP, AKAP12, TNFAIP3, ZNF91, TLE4, GOLGA8H, PUF60, ASRGL1, MX1,
MGLL, UGT2B17, HLA-DQA1, ACKR3, PROM1, ISG15, L1TD1, CA2, TFF3, CEACAM7, FSTL1, MYB, CLTB, AREG, CDH17, MAP7, UGT2B15, CXCL2, PER2, PNMA8A, MCOLN1, OLFM4, EIF5A, TLR4, PLBD1,
KLF4, ZG16, TRAF5, CD200, MAPKAPK2, OXA1L, IRS2, SPINT2, SLC26A3, PER1, SLC46A3, SGK1, ADAMDEC1, ADH1C, TNFSF13, KRT19, GATA3, SELENBP1, TRIM22, TOX, HERC5, UGT2B28, AUTS2, CREG1, MAST2,
VNN1, SERPINB9, HEPH, VAV3, FCN1, GOLGA8A, HLA-B, RPS4Y1, PADI2, PLAUR, ZYX, IFIT1, F2RL1, GALNT11, NEFM, S100A12, IGF1, ACTN1, PSD3, SLA, SESN1, EPHB2, ARHGEF40, CFI, RASSF1,
GABARAPL1, SAMSN1, CCP110, PITX3, CIAPIN1, PLAGL1, IGFBP6, IGSF3, DDR2, STMN2, PTGIS, XAF1, DDX60, DEFA6, CST3, DEFA5, MSRB2, BBS1, C2CD5, SFRP1, MAOA, ENTPD4, KRT18, PDGFD, CALML4,
CDX1, HSPH1, DMXL2, LIMK2, ATP2A3, GALNT7, PCK2, GUCY2C, GARS1, PNMA2, PRKACB, LGALS3BP, HSPA2, SLC27A3, LAMB1, VCAN, ETHE1, PELI1, PXDN, DGLUCY, EREG, LGALS9, SYBU, ANXA13, BST2,
SCG5, NINJ1, PRMT1, PDIA3, RELB, IMPA1, GAS6, SYNE2, ATP8A1, CXCL6, PLTP, RTN3, CILP, CCL19, PCCA, PTGER4, PIGR, C3AR1, IRAK3, LIPG, GCH1, U2AF1, CFTR, DACH1, FBLN5,
DGKZ, IKZF1, CYTIP, ATP6V0D1, NDUFV1, CELF2, IFI16, FOXO1, STXBP2, TMEM176A, NRXN3, PDZD2, TMT1A, JMJD6, ELANE, PPM1H, FAM171A1, NNMT, RNH1, CXCL3, MYO5C, BMP6, GMDS, PITPNM1, FTH1,
JAK1, SLC12A2, EZR, LXN, IFI44L, HNRNPL, SLC25A13, SOD2, FPR1, NUTF2, PTPRE, PTGER2, EMX2, EPS8L3, ABAT, MSL1, RYBP, FEZ1, FLT3, CD163, BAX, ADGRA3, KDM6B
